Pasireotide (acetate)_LOX-IMVI
Homo sapiens, Harmonizome dataset Tahoe Therapeutics Tahoe 100M Perturbation Atlas

Pasireotide (acetate) perturbation in LOX-IMVI cell line (Tahoe Therapeutics)

Set type: drug perturbation
Association: gene-drug perturbation associations by differential expression of gene following drug perturbation
Measurement: gene expression by RNA-seq

Increased expression (100):
- AKAP12 (A-kinase anchoring protein 12)
- RPS6 (ribosomal protein S6)
- EEF1A1 (eukaryotic translation elongation factor 1 alpha 1)
- DTNA (dystrobrevin alpha)
- PABPC1 (poly(A) binding protein cytoplasmic 1)
- DST (dystonin)
- MYO10 (myosin X)
- VIM (vimentin)
- RUNX1 (RUNX family transcription factor 1)
- HIVEP2 (HIVEP zinc finger 2)
- NEDD4L (NEDD4 like E3 ubiquitin protein ligase)
- KTN1 (kinectin 1)
- CALD1 (caldesmon 1)
- MKI67 (marker of proliferation Ki-67)
- SAMD4A (sterile alpha motif domain containing 4A)
- GAPDH (glyceraldehyde-3-phosphate dehydrogenase)
- BNIP3 (BCL2 interacting protein 3)
- FRMD6 (FERM domain containing 6)
- JMJD1C (jumonji domain containing 1C)
- HSPA8 (heat shock protein family A (Hsp70) member 8)
- CD44 (CD44 molecule (IN blood group))
- MYH9 (myosin heavy chain 9)
- HDAC9 (histone deacetylase 9)
- TEAD1 (TEA domain transcription factor 1)
- ETS1 (ETS proto-oncogene 1, transcription factor)
- ERRFI1 (ERBB receptor feedback inhibitor 1)
- RPS2 (ribosomal protein S2)
- YBX1 (Y-box binding protein 1)
- EIF4B (eukaryotic translation initiation factor 4B)
- RPL3 (ribosomal protein L3)
- MSN (moesin)
- MARCHF4 (membrane associated ring-CH-type finger 4)
- EEF1G (eukaryotic translation elongation factor 1 gamma)
- EIF3A (eukaryotic translation initiation factor 3 subunit A)
- H1-4 (H1.4 linker histone, cluster member)
- RND3 (Rho family GTPase 3)
- BCAR3 (BCAR3 adaptor protein, NSP family member)
- PPP1R15A (protein phosphatase 1 regulatory subunit 15A)
- TXNIP (thioredoxin interacting protein)
- ERBIN (erbb2 interacting protein)
- ENKUR (enkurin, TRPC channel interacting protein)
- BTG1 (BTG anti-proliferation factor 1)
- ADAM9 (ADAM metallopeptidase domain 9)
- ELL2 (elongation factor for RNA polymerase II 2)
- TPM3 (tropomyosin 3)
- LIMA1 (LIM domain and actin binding 1)
- RASSF8 (Ras association domain family member 8)
- PICALM (phosphatidylinositol binding clathrin assembly protein)
- RPL5 (ribosomal protein L5)
- IRS2 (insulin receptor substrate 2)
- BRD2 (bromodomain containing 2)
- BPTF (bromodomain PHD finger transcription factor)
- PLOD2 (procollagen-lysine,2-oxoglutarate 5-dioxygenase 2)
- KIF5B (kinesin family member 5B)
- PUM2 (pumilio RNA binding family member 2)
- ASH1L (ASH1 like histone lysine methyltransferase)
- CDK6 (cyclin dependent kinase 6)
- YWHAZ (tyrosine 3-monooxygenase/tryptophan 5-monooxygenase activation protein zeta)
- CORO1C (coronin 1C)
- UGCG (UDP-glucose ceramide glucosyltransferase)
- KMT2E (lysine methyltransferase 2E (inactive))
- ARFGEF3 (ARFGEF family member 3)
- LIMS1 (LIM zinc finger domain containing 1)
- PALM2AKAP2 (PALM2 and AKAP2 fusion)
- ASAP1 (ArfGAP with SH3 domain, ankyrin repeat and PH domain 1)
- SPAG9 (sperm associated antigen 9)
- TRIP12 (thyroid hormone receptor interactor 12)
- RPL19 (ribosomal protein L19)
- P4HA1 (prolyl 4-hydroxylase subunit alpha 1)
- GOLGA4 (golgin A4)
- GLS2 (glutaminase 2)
- WNK1 (WNK lysine deficient protein kinase 1)
- MAP1B (microtubule associated protein 1B)
- BTAF1 (B-TFIID TATA-box binding protein associated factor 1)
- HAS2 (hyaluronan synthase 2)
- ARHGAP21 (Rho GTPase activating protein 21)
- SCAF11 (SR-related CTD associated factor 11)
- MYO6 (myosin VI)
- NPM1 (nucleophosmin 1)
- TMF1 (TATA element modulatory factor 1)
- PSME4 (proteasome activator subunit 4)
- RB1 (RB transcriptional corepressor 1)
- NGLY1 (N-glycanase 1)
- HSPD1 (heat shock protein family D (Hsp60) member 1)
- RPL4 (ribosomal protein L4)
- TAOK1 (TAO kinase 1)
- PRRC2C (proline rich coiled-coil 2C)
- DCBLD2 (discoidin, CUB and LCCL domain containing 2)
- NUP58 (nucleoporin 58)
- MXI1 (MAX interactor 1, dimerization protein)
- ZNF638 (zinc finger protein 638)
- IGF2BP2 (insulin like growth factor 2 mRNA binding protein 2)
- ITGA6 (integrin subunit alpha 6)
- MALT1 (MALT1 paracaspase)
- YBX3 (Y-box binding protein 3)
- RPS4X (ribosomal protein S4 X-linked)
- EIF4G1 (eukaryotic translation initiation factor 4 gamma 1)
- KPNA4 (karyopherin subunit alpha 4)
- RPL12 (ribosomal protein L12)
- TPM4 (tropomyosin 4)

Decreased expression (100):
SLC8A1 GPC6 TMSB10 CDH13 LSAMP EFNA5 PDE4D PRKG1 NALF1 ZNF804A KIAA1549L HSPA5 PTPRG KIAA1217 ACTG1 PHACTR1 UBC RPS27A KCNQ5 ASPH FLNA KCNMA1 RBMS3 PLEKHA5 APBB2
RAD51B RPS24 DPYD PTCHD4 FN1 BNC2 SCD HNRNPH1 HSP90B1 MAPKAP1 C2CD2 FNDC3B EIF4A1 VEPH1 POTEF HNRNPA2B1 SBF2 TENM2 CDK14 ADGRB3 MMP16 TANC2 RIGI TRPS1 LOC112694756
PCBP2 MBD5 TBC1D5 RASA3 CTNNB1 PCDH9 DNER NAV1 SUPT3H CAST WSB1 AGAP1 SAMD3 KDM4B ERO1A PRELID2 PPP1R10 CFAP20DC IFI16 KDM4C ARHGAP18 IMMP2L PTK2 GBE1 PGK1
NLGN1 NUCKS1 ZMYM2 NABP1 SRGAP1 ROBO1 RNF144A AEBP2 DIAPH2 NRP2 NFIA FGD6 CANX JARID2 SPARC LDHA DIAPH3 MYOF PTPRD AP3B1 CHST11 TUBB TPT1 CD109 TEX14
